# Oleic acid_C32

Organism: Homo sapiens
Source: Harmonizome dataset Tahoe Therapeutics Tahoe 100M Perturbation Atlas
Set type: drug perturbation
Association: gene-drug perturbation associations by differential expression of gene following drug perturbation
Measurement: gene expression by RNA-seq

Oleic acid perturbation in C32 cell line (Tahoe Therapeutics)

Increased expression (100):
- FN1 (fibronectin 1)
- IGFBP3 (insulin like growth factor binding protein 3)
- PDIA4 (protein disulfide isomerase family A member 4)
- HSP90AB1 (heat shock protein 90 alpha family class B member 1)
- EGR1 (early growth response 1)
- VCL (vinculin)
- EEF2 (eukaryotic translation elongation factor 2)
- FMN1 (formin 1)
- MYH9 (myosin heavy chain 9)
- MACF1 (microtubule actin crosslinking factor 1)
- PITPNC1 (phosphatidylinositol transfer protein cytoplasmic 1)
- WWTR1 (WW domain containing transcription regulator 1)
- SETBP1 (SET binding protein 1)
- SPTBN1 (spectrin beta, non-erythrocytic 1)
- ACTN1 (actinin alpha 1)
- PLEC (plectin)
- PDLIM5 (PDZ and LIM domain 5)
- LOC112694756 (uncharaterized LOC112694756)
- ASPH (aspartate beta-hydroxylase)
- CUX1 (cut like homeobox 1)
- FOS (Fos proto-oncogene, AP-1 transcription factor subunit)
- TMTC2 (transmembrane O-mannosyltransferase targeting cadherins 2)
- NAV1 (neuron navigator 1)
- PHC2 (polyhomeotic homolog 2)
- MYO1E (myosin IE)
- APLP2 (amyloid beta precursor like protein 2)
- TLE4 (TLE family member 4, transcriptional corepressor)
- FTH1 (ferritin heavy chain 1)
- ZSWIM6 (zinc finger SWIM-type containing 6)
- AHNAK (AHNAK nucleoprotein)
- MCL1 (MCL1 apoptosis regulator, BCL2 family member)
- MMP14 (matrix metallopeptidase 14)
- CEMIP2 (cell migration inducing hyaluronidase 2)
- TIMP3 (TIMP metallopeptidase inhibitor 3)
- PFKFB4 (6-phosphofructo-2-kinase/fructose-2,6-biphosphatase 4)
- NPAS2 (neuronal PAS domain protein 2)
- CLIC4 (CLIC family member 4)
- SLC9A1 (solute carrier family 9 member A1)
- P4HB (prolyl 4-hydroxylase subunit beta)
- ABTB2 (ankyrin repeat and BTB domain containing 2)
- ATP2B4 (ATPase plasma membrane Ca2+ transporting 4)
- SHISA5 (shisa family member 5)
- SFTPA2 (surfactant protein A2)
- SEPTIN9 (septin 9)
- CABIN1 (calcineurin binding protein 1)
- EXOC4 (exocyst complex component 4)
- ITPR2 (inositol 1,4,5-trisphosphate receptor type 2)
- COPA (coat protein complex I subunit alpha)
- PPFIA4 (PPFI scaffold protein A4)
- PAX3 (paired box 3)
- BRD2 (bromodomain containing 2)
- CYTH3 (cytohesin 3)
- INTS6 (integrator complex subunit 6)
- KHDRBS3 (KH RNA binding domain containing, signal transduction associated 3)
- DCBLD2 (discoidin, CUB and LCCL domain containing 2)
- SEMA3A (semaphorin 3A)
- GOLGB1 (golgin B1)
- TRRAP (transformation/transcription domain associated protein)
- ABL2 (ABL proto-oncogene 2, non-receptor tyrosine kinase)
- PRKAR1A (protein kinase cAMP-dependent type I regulatory subunit alpha)
- BPTF (bromodomain PHD finger transcription factor)
- TMEM178B (transmembrane protein 178B)
- MSN (moesin)
- LPP (LIM domain containing preferred translocation partner in lipoma)
- RERE (arginine-glutamic acid dipeptide repeats)
- FLNA (filamin A)
- PTGS2 (prostaglandin-endoperoxide synthase 2)
- VPS13B (vacuolar protein sorting 13 homolog B)
- VMP1 (vacuole membrane protein 1)
- CALR (calreticulin)
- UBASH3B (ubiquitin associated and SH3 domain containing B)
- COL19A1 (collagen type XIX alpha 1 chain)
- GLS2 (glutaminase 2)
- PPP1R15A (protein phosphatase 1 regulatory subunit 15A)
- JUN (Jun proto-oncogene, AP-1 transcription factor subunit)
- AKAP12 (A-kinase anchoring protein 12)
- ITPR1 (inositol 1,4,5-trisphosphate receptor type 1)
- ARIH1 (ariadne RBR E3 ubiquitin protein ligase 1)
- EFR3B (EFR3 homolog B)
- HIVEP2 (HIVEP zinc finger 2)
- CPED1 (cadherin like and PC-esterase domain containing 1)
- WNK1 (WNK lysine deficient protein kinase 1)
- DYNC1H1 (dynein cytoplasmic 1 heavy chain 1)
- FOSB (FosB proto-oncogene, AP-1 transcription factor subunit)
- FLNB (filamin B)
- APP (amyloid beta precursor protein)
- OSBPL8 (oxysterol binding protein like 8)
- LIMA1 (LIM domain and actin binding 1)
- EMP1 (epithelial membrane protein 1)
- PHLDA1 (pleckstrin homology like domain family A member 1)
- SVIL (supervillin)
- SHROOM4 (shroom family member 4)
- EGLN3 (egl-9 family hypoxia inducible factor 3)
- STAU2 (staufen double-stranded RNA binding protein 2)
- LRRC23 (leucine rich repeat containing 23)
- SRGAP2 (SLIT-ROBO Rho GTPase activating protein 2)
- HNRNPC (heterogeneous nuclear ribonucleoprotein C)
- FERMT2 (FERM domain containing kindlin 2)
- SPRED2 (sprouty related EVH1 domain containing 2)
- HIVEP3 (HIVEP zinc finger 3)

Decreased expression (100):
- SERPINE2 (serpin family E member 2)
- GAPDH (glyceraldehyde-3-phosphate dehydrogenase)
- NAMPT (nicotinamide phosphoribosyltransferase)
- VIM (vimentin)
- TMSB10 (thymosin beta 10)
- TNFRSF19 (TNF receptor superfamily member 19)
- HSPA5 (heat shock protein family A (Hsp70) member 5)
- IFI16 (interferon gamma inducible protein 16)
- NUCKS1 (nuclear casein kinase and cyclin dependent kinase substrate 1)
- IMMP2L (inner mitochondrial membrane peptidase subunit 2)
- HIF1A (hypoxia inducible factor 1 subunit alpha)
- CHSY1 (chondroitin sulfate synthase 1)
- HLA-B (major histocompatibility complex, class I, B)
- HILPDA (hypoxia inducible lipid droplet associated)
- ERO1A (endoplasmic reticulum oxidoreductase 1 alpha)
- DCT (dopachrome tautomerase)
- PGK1 (phosphoglycerate kinase 1)
- WSB1 (WD repeat and SOCS box containing 1)
- SCD (stearoyl-CoA desaturase)
- NLGN1 (neuroligin 1)
- MT2A (metallothionein 2A)
- MT1X (metallothionein 1X)
- GDF15 (growth differentiation factor 15)
- VGF (VGF nerve growth factor inducible)
- MDM2 (MDM2 proto-oncogene)
- ZMYND8 (zinc finger MYND-type containing 8)
- S100A6 (S100 calcium binding protein A6)
- EGLN1 (egl-9 family hypoxia inducible factor 1)
- WDR45B (WD repeat domain 45B)
- SLC25A36 (solute carrier family 25 member 36)
- GNAS (GNAS complex locus)
- RBMS3 (RNA binding motif single stranded interacting protein 3)
- NAV3 (neuron navigator 3)
- MACROD2 (mono-ADP ribosylhydrolase 2)
- PDE10A (phosphodiesterase 10A)
- ZNF292 (zinc finger protein 292)
- RPL35A (ribosomal protein L35a)
- GPC6 (glypican 6)
- CNOT2 (CCR4-NOT transcription complex subunit 2)
- CDC73 (cell division cycle 73)
- KMT2C (lysine methyltransferase 2C)
- PKM (pyruvate kinase M1/2)
- PTPN12 (protein tyrosine phosphatase non-receptor type 12)
- PAN3 (poly(A) specific ribonuclease subunit PAN3)
- TMEM123 (transmembrane protein 123)
- CD63 (CD63 molecule)
- PTTG1IP (PTTG1 interacting protein)
- S100A9 (S100 calcium binding protein A9)
- VDAC1 (voltage dependent anion channel 1)
- CPEB2 (cytoplasmic polyadenylation element binding protein 2)
- TPT1 (tumor protein, translationally-controlled 1)
- NPR2 (natriuretic peptide receptor 2)
- PTPRD (protein tyrosine phosphatase receptor type D)
- SPARC (secreted protein acidic and cysteine rich)
- OGA (O-GlcNAcase)
- TAGLN2 (transgelin 2)
- INSIG1 (insulin induced gene 1)
- TPI1 (triosephosphate isomerase 1)
- FYN (FYN proto-oncogene, Src family tyrosine kinase)
- RPLP1 (ribosomal protein lateral stalk subunit P1)
- NDRG1 (N-myc downstream regulated 1)
- FOXJ3 (forkhead box J3)
- USP3 (ubiquitin specific peptidase 3)
- NPEPPS (aminopeptidase puromycin sensitive)
- KMT2E (lysine methyltransferase 2E (inactive))
- FTL (ferritin light chain)
- GSN (gelsolin)
- HMCN1 (hemicentin 1)
- RNF24 (ring finger protein 24)
- FAM162A (family with sequence similarity 162 member A)
- COL1A2 (collagen type I alpha 2 chain)
- PTMA (prothymosin alpha)
- PJA2 (praja ring finger ubiquitin ligase 2)
- RPS19 (ribosomal protein S19)
- INPP4B (inositol polyphosphate-4-phosphatase type II B)
- RAD21 (RAD21 cohesin complex component)
- TNNC1 (troponin C1, slow skeletal and cardiac type)
- ARL6IP1 (ARL6 interacting reticulophagy regulator 1)
- PHF21A (PHD finger protein 21A)
- SPRED1 (sprouty related EVH1 domain containing 1)
- ENO1 (enolase 1)
- LMNA (lamin A/C)
- C1orf21 (chromosome 1 open reading frame 21)
- MAP3K2 (mitogen-activated protein kinase kinase kinase 2)
- PDK3 (pyruvate dehydrogenase kinase 3)
- ARPC1B (actin related protein 2/3 complex subunit 1B)
- POLR3G (RNA polymerase III subunit G)
- NT5C3A (5'-nucleotidase, cytosolic IIIA)
- ACSL3 (acyl-CoA synthetase long chain family member 3)
- IGFBP2 (insulin like growth factor binding protein 2)
- A2M (alpha-2-macroglobulin)
- CENPF (centromere protein F)
- IGF1R (insulin like growth factor 1 receptor)
- MARCKS (myristoylated alanine rich protein kinase C substrate)
- ANXA5 (annexin A5)
- IFITM3 (interferon induced transmembrane protein 3)
- PLA2G4A (phospholipase A2 group IVA)
- FBXL7 (F-box and leucine rich repeat protein 7)
- CALM1 (calmodulin 1)
- B2M (beta-2-microglobulin)
